# LJP006 A549 24H-THZ-2-98-01-10

Organism: Homo sapiens
Source: Enrichr library LINCS L1000 Chem Pert
Set type: genes differentially expressed after treatment with a drug or compound
Resource: https://clue.io/

Up-regulated or higher (31):
ARL4C ASNS ATM BEX1 BMP2 CRABP2 CXADR DPYSL3 ECM1 EFNB2 EPRS1 EREG FLG FOSL1 HBEGF KRAS LDLR ODC1 PHLDA1 PODXL PRPF40A PRRC2C SDC1 SLC1A4 SLC6A8
SNAI2 TACSTD2 TNC TUBB2A XIST ZNF91

Down-regulated or lower (53):
ADAM10, AKR1C1, AKR1C2, AKR1C3, AMIGO2, APOBEC3B, BNIP3L, BTG1, C1orf115, C2CD2, CD59, CDKN1C, CHN2, DNAJC12, ERBB2, GSTM3, HMGCS1, HSD17B11, HSPA2, HSPA8, IDI1, ITPR1, LITAF, LXN, MAGEA3,
MAGEA6, MAP7, ME1, MTSS1, MYLK, PAPSS2, PCSK6, PDCD4, PLOD2, PNRC1, PPBP, RPA3, S100P, SGCB, SGK1, SNAP25, SNX10, SORL1, STMN1, TACC1, TBL1X, TF, TFPI, TMT1A, TSPAN13,
TUBA1A, VAV3, XYLT1
